# vitamin c DB00126 mouse GSE32994 sample 3511

Organism: Mus musculus
Source: Enrichr library Drug Perturbations from GEO
Set type: genes differentially expressed after treatment with a drug or compound
Resource: http://www.ncbi.nlm.nih.gov/geo/

Up-regulated or higher (370):
Or5b117, Cdc45, S1pr3, Dpt, Hmgb2, Tmem60, Rrm1, Incenp, Mest, H2-K1, Bmp10, H4c11, Kcnj14, Anln, Gsdmd, Plk1, Igf1, Penk, Cxcl3, Ly6e, Gen1, Tacc3, Itgb4, Mad2l1, Ly6c1,
H2bc14, H2bc9, Or52e5, Mvd, Slc17a6, Pmf1, H4c3, Kif22, Anpep, Cenpn, H4c1, Top2a, D17H6S56E-5, Foxd2, Crip1, Armh1, Cenpp, Slc22a5, Tgfbr3, Olfml1, Gpr39, H3c10, H2ac15, Isyna1, Atad2,
Ckap2l, Hba-x, Ticrr, Cldn1, Pi15, Cenpe, Vmn2r22, Ephx2, Tnn, H4c4, Aldh1l1, C130073F10Rik, Ppbp, Mpped2, Prim1, C2, Kbtbd8, Mnd1, Iqgap3, H2bc3, Mcm3, Il9, Rbp1, Xaf1, A530064D06RIK,
Rnf125, Kntc1, Atp8b1, Egfl6, Ncapg, Zbp1, Trip13, Knl1, Hoxa5, Cenpa, As3mt, Clspn, Clec14a, Kng1, Plscr2, Cyp7b1, Spon2, H2ac23, Snora44, Ahrr, Krr1, Plpp3, 2410024N13Rik, H2bc7, Amigo3,
Vgf, Cpn1, Spag5, Kcnip1, Exo1, Asf1b, Sfrp2, Chtf18, Oasl2, Lingo4, Cyp2d40, Adh6-ps1, Nek2, Cdca8, Nuf2, Irak3, Alpl, Rhox9, Lig1, H2-Eb2, Pclaf, Htr2b, Sbspon, Cpa4, H2ac21,
Cyp2d10, Tk1, Pth1r, Ncapd2, Hpgd, Serpinb1a, Aard, D030028M11Rik, 4930524B15Rik, Oas2, Lyz2, Mis18a, Nsg1, Eepd1, Slc25a28, Cdc25c, Mcm10, Pcna, Gbp11, Aspm, Ptpn18, Gm9920, Ppp4r3c1, Iigp1b, H2bc13,
Tcl1b2, Cdc6, Gse1, BC094916, Psmb8, Dnaaf6, Esx1, Psmb10, Cep55, Pdk4, Chl1, Spc24, Bhlhe22, Pttg1, Mcm5, Shcbp1, Plk4, Mastl, Olfm3, Fbxo5, Pcbd1, Mrgprf, Dio2, Depdc1a, Knstrn,
Gstt1, Ccnb2, Gins1, Ccna2, Ccl8, Cyp26a1, Igfbp4, Stmn1, Uhrf1, Gm4884, Erg28, Cenpi, Vegfd, Rpl10l, Pmp22, Aqp1, Emc9, Abca12, Oas1a, Cavin3, Krtap7-1, H2-Q5, H1f1, Cenpq, Tor2a,
6030498E09Rik, Fndc1, Lum, Neto2, Matn2, Irf7, Nefl, Baalc, Ifi209, Hat1, Ska3, Psme1, AU015836, Cenph, Zfp101, Dut, H4c9, Mfap2, Gpx7, Cdc20, Trdmt1, Bub1b, Bub1, Cebpa, Brca1,
Or5p50, Srpx, Fam111a, Pimreg, Ccn5, Haspin, Aurkb, Depp1, Hmmr, Mcm2, B3galt5, Tmem106a, Ly6a, Or5an10, Reep1, Mmp23, Agtr2, Kif2c, Zkscan4, H2ac7, Dhfr, Hoxa13, Pbk, Birc5, Melk,
Slc14a1, Tcf19, Cyp2d22, Or10a49, Gap43, C1qtnf12, Fanci, Nmbr, Chrm2, BC080695, Plac8, Gda, Or8g2, Brinp3, H3c6, Olfml3, Tlcd2, Racgap1, H2bc22, Vaultrc5, Tspo2, Tex52, Cxcl5, Slc43a3, Cks2,
Mir297b, H4c14, Rbmx2, Ttk, Gas2l3, BC026585, Zfp182, Ncaph, Vcam1, H3c3, H3c2, Timm21, Or8u3, Aurka, Epo, Dlgap5, Kif24, Tuba3b, H3c11, H2ac10, 2700099C18Rik, Rag2, Or10ak9, Hfe, Il1rl2,
Ncapg2, Cdca3, Clec3b, 2610034B04Rik, H3c14, Pold3, Cda, H2-M10.1, Tlr6, Spaar, H3c13, Ube2l6, Apod, Kif14, H3c7, Vmn1r58, Espl1, Lix1, Sncg, Kif15, Ccnf, Bicc1, Hoxa1, Ifitm1, Mlkl,
Or2at1, Toporsl, Cenpl, Vcf2, Fignl1, Unc93b1, Tmem26, Cdh12, Cdh17, C1s1, Rarres1, Il22b, Cdca5, Tmem223, Cd2, Dtl, Dcn, Pole, C1qtnf2, Il7r, Trim30d, Jkampl, Ldb2, Rab13, Mir133a-1,
Mcm6, Sucnr1, Mki67, Or2ak7, H4c6, Rtkn2, Phxr4, Tpx2, Apcdd1, H4c16, Neil3, Casp2, Sgo2a, H1f5, Or5v1b, Ccnb1, Rad54l, Kif11, Serping1, Esco2

Down-regulated or lower (230):
1700073E17Rik, 4732463B04Rik, 4921511C20Rik, 4930465K10Rik, 9330132A10Rik, Aadat, Aars1, Abl2, Acad12, Acer3, Acot2, Aldh1a2, Aldh1l2, Aldh3b3, Aptx, Ascl1, Asns, Atf3, Atf5, BC049702, Bhlhe41, Bod1l, C1qtnf3, C3ar1, Ccdc85a,
Ccn2, Cd200, Cd59a, Cdh10, Cebpzos, Chac1, Chd2, Chml, Chordc1, Crmp1, Cstf2t, Cth, Ctla2a, Cyp2d11, Dach1, Dcun1d1, Ddit3, Defa32, Diaph2, Dimt1, Dnajb9, Dner, Edil3, Ednrb, Eid3,
Eif2s2, Elovl4, Ero1a, Fat1, Fem1a, Fgfbp3, Fibin, Fkbpl, Flt1, Flt4, Gabrb1, Gadd45a, Galnt18, Gask1a, Gca, Gcnt3, Rgs16, Gdpd1, Gdpgp1, Glrb, Gm10617, Gm14403, Gm16497, Gm2027, Gm5797,
Gm8159, Golim4, Gpc3, Gpt2, Grpr, Gvin2, Gzmd, Hbegf, Hddc2, Hectd2, Herc3, Hspa2, Hspa9, Iars1, Ier3, Ifna14, Igf2r, Igha, Inhba, Itga8, Kprp, Krt8, Krt86, Krtap21-1, Krtap31-2,
Lce3b, Ldhc, Lonp1, Lrif1, Manea, Mbip, Mcpt8, Mettl5, Mia2, Mia3, Micu3, Mkrn1, Mmp13, Mthfd2, Myom1, Mzf1, Nabp1, Narf, Nars1, Nbeal1, Nexn, Nipal4, Nt5el, Nupr1, Oas1h,
Olfm2, Or10a3m, Or1n2, Or2aa1, Or2ag18, Or3a1c, Or4c121, Or4g17, Or52n2c, Or52s6, Or6n2, Or6x1, P4ha1, P4ha2, Pate5, Pck2, Pdk1, Peg10, Pigx, Pkp2, Pla2g12b, Plcl1, Plk2, Pmaip1, Pnma8b,
Pop1, Ppme1, Ptgs2, Ptpn20, Lars1, Pycr1, Ralgps2, Rasa1, Rasgrp3, Rb1, Rbbp6, Rdh18-ps, Retreg1, Rgs4, Rgs5, Rnd1, Rnmt, Rnu7, Rock1, Rpp38, Sema3c, Serpinb10, Serpinb1b, Serpine1, Serpini1,
Shroom2, Slain1, Slc12a2, Slc1a4, Slc60a2-ps2, Slc6a15, Slc6a9, Slc7a11, Slc7a3, Slc7a5, Smim10l1, Smoc1, Speer6-ps1, Sprr1a, Stc2, Syde2, Syt14, Taar6, Tars1, Tasor2, Tdrkh, Tesl1, Tex48, Tfrc, Thoc2,
Tifa, Tmem126a, Tnc, Tnfsf18, Tnmd, Trib3, Tspan7, Tuft1, Uba6, Uggt2, Vegfa, Vldlr, Vmn1r36, Xpot, Zbtb10, Zbtb25, Zdhhc2, Zfp141, Zfp352, Zfp52, Zfp617, Zfp654, Zfp750, Zfp830, Zfp947,
Zfp953, Zkscan7, Zng1, Znrd2, Zscan18

Study: GSE32994
